Remoxipride
Homo sapiens, Enrichr library LINCS L1000 Chem Pert Consensus Sigs

Set type: genes differentially expressed after treatment with a drug or compound
Resource: https://maayanlab.cloud/sigcom-lincs/#/Download

Up-regulated or higher (242):
ABCG2, ACVR1B, ADAMDEC1, ADAMTS1, ADAMTS5, AFP, AHSG, AKAP7, ALDH1A1, ALDH1A2, ALOX5AP, AMDHD2, ANKRD46, APOA2, ARID4B, ARPC1B, ARPC4, ASB9, ATF1, ATG7, ATP11B, ATP6V1C1, BANF1, BRINP3, BTBD2,
C1S, C3, CALR, CAPG, CASP2, CCK, CCL2, CCR2, CD177, CD1E, CD74, CDK9, CHMP4A, CKB, CLDN10, CLIC2, CLU, CNP, CNPY3, COG2, COPS7A, CPM, CPQ, CPSF1, CRIP1,
CSGALNACT1, CTSH, CWH43, CX3CL1, CYBA, CYBB, CYC1, DES, DPP4, E2F2, EFNA1, EFR3A, EMP3, EXOSC4, FAM3C, FCGBP, FERMT1, FGB, FIS1, FKBP1A, FLOT1, FN1, FOXF1, FOXG1, FPGS,
FXYD2, FZD6, FZD7, GALNT14, GANAB, GCLC, GNA11, GOLPH3, GPAA1, GPR17, GPX1, GRB14, GRB7, GRIA2, GSAP, GSDME, GSTA1, GUCY1B1, GULP1, HHEX, HMBS, HNMT, HNRNPL, HOXB13, HOXC6,
ICAM1, IDO1, IL7, ILF2, INTS3, INTS8, IRF8, ISCA1, ITGA6, KCNK3, KCNN4, KHDRBS3, KLHDC2, KLHDC3, KRAS, LEF1, LGALS1, LGALS2, LGR5, LMNB1, LTB, LTF, LUM, LYZ, MAGEB2,
MANSC1, MAPRE1, MCM6, MED24, MGAT2, MITF, MLLT11, MS4A6A, MSL1, MTERF3, NCAM1, NDN, NEFH, NEK2, NKG7, NME4, NNMT, NPY, NRGN, NRIP1, NUTF2, ODC1, OLFM4, PACSIN3, PAEP,
PAX8, PBX1, PCGF2, PCNA, PDE8B, PDGFRA, PDZK1, PFKM, PLA2G2A, PLA2G7, PLCB1, PLCL2, PLEKHF2, PLPP3, PLPPR1, PMF1, POLE2, POLR2E, PPP2R5E, PRMT1, PROM1, PRSS21, PSMD3, PTPRD, PTPRM,
PUF60, QPCT, RARRES1, RBM47, REEP1, RGS2, RIN2, RUBCNL, SALL1, SCN3A, SELENOT, SETBP1, SFRP1, SGMS1, SHC1, SLC11A2, SLC12A8, SLC1A1, SLC22A4, SLC26A2, SLC3A1, SLC4A4, SMC1A, SNCA, SNRPB,
SNX10, SOCS1, SOX9, SPON1, SPP1, SRC, SRGN, ST6GAL1, STEAP1, STMN2, STUB1, STXBP1, SUB1, TAF10, TBC1D9, TBX3, TCF4, TCIM, TENM1, TFPI2, TMC5, TMOD1, TNFAIP8, TOP2A, TOX3,
TRIB2, TSC22D1, TSPAN1, TSPAN12, TSPAN8, TTR, TUBB, TXNDC9, UBE2S, VCAM1, VOPP1, WDR7, WNT5A, XK, ZFPM2, ZNF318, ZNF586

Down-regulated or lower (247):
AAMDC, ABCA12, ABCA5, ABLIM1, ACAT2, ACTA2, ACYP2, ADA2, ADGRF5, ADGRL2, ADIRF, ADM, AHNAK, AKR1C2, ALCAM, ALDH1A3, ALDH3B2, ALDOA, ALOX15B, ANK2, ANXA1, ANXA3, AREG, ATG3, ATP8B1,
AUTS2, BID, BPHL, BSPRY, BTG3, CA12, CALML3, CANX, CCN2, CCNG1, CD36, CDCA4, CEACAM6, CEBPG, CELF2, CEMIP, CFD, CLIC3, CLIC5, CLTB, COMP, COXFA4L2, CRABP2, CREB3L2, CRYBG2,
CSNK1E, CSRP2, CSTA, CTDSPL, CTNND1, CXCL12, CXCL14, CYB5R1, CYFIP2, DACH1, DDIT3, DDIT4, DDX3Y, DFFA, DHCR24, DHCR7, DHRS2, DKK1, DKK3, DLC1, DSP, DYNLT1, DYSF, EBNA1BP2, EGFL6,
EIF1, EIF1AY, ELF4, EPHA2, EXOSC10, FABP4, FABP5, FBN1, FBXO2, FGF9, FGFR1, FKBP14, FNBP1L, GCH1, GDPD3, GM2A, GNAS, GNG5, GOLGA8H, GPX2, GSTM3, GTF2H5, HACD3, HAL, HILPDA,
HK2, HLA-DQA1, HMOX1, HOMER1, HOPX, ID1, IFI27, IFITM1, INHBA, INHBB, ISG15, ITGA5, JMJD6, KDM3A, KDM5D, KLF5, KRT14, KRT23, KRT7, LAMP1, LAMP3, LGALS3BP, LGALSL, LMCD1, LPIN1,
LRRFIP1, LSM5, LTA4H, LTBP2, MAFG, MAN2B2, MGLL, MKNK2, MSMO1, MT1E, MT1HL1, MYO1B, NAP1L1, NDUFS4, NEBL, NELL2, NETO2, NFATC3, NPR3, NR2F6, NUPR1, OAS2, OXTR, PCDH9, PDE8A,
PDGFC, PDIA3, PDLIM2, PDZD2, PDZD8, PELI1, PER2, PFDN4, PIK3CD, PIP, PLS3, PNN, POGLUT2, PPBP, PPP1R13L, PRDX4, PRKACB, PTGER4, PTHLH, PTK6, PTN, PTX3, RAB40B, RAD51C, RASA4,
RCN1, RGCC, RHBDF2, RNASET2, RND3, RPIA, RPL36, RPS17, RPS27L, RPS4Y1, RPS6KA2, RRAGD, RSAD2, RSRP1, RUNX3, S100A2, S100P, SCAF4, SCD, SCGB1A1, SCNN1A, SEC14L1, SERPINB2, SERPINE1, SERTAD2,
SFN, SGCB, SH3YL1, SLC2A1, SLC6A14, SLIT3, SLPI, SNX7, SORL1, SPARC, SPEN, SPRR1A, SPRR1B, SPRR3, SRPX, SRPX2, STC2, STK10, STK26, STN1, SYBU, TARP, TBC1D2B, TENT5A, THBD,
TIMM9, TIMP3, TMEM45A, TNNC1, TP53I3, TPBG, TPPP3, TRIM29, TSC22D3, TUBB2A, TUBB2B, TUBB6, TWIST1, TXN, UBQLN2, USP9Y, VWF, WIPI1, XBP1, ZBTB16, ZMYND8, ZNF165
